NUAK1 knockdown 96h PC3
Homo sapiens, Enrichr library L1000 Kinase and GPCR Perturbations

Set type: genes differentially expressed after knockdown, knockout, mutation or overexpression of the named gene
Resource: https://clue.io/

Up-regulated or higher (300):
SEMA3D, IGHG1, LRFN3, FOXL1, PCDHGA11, NEUROD4, MGAT3, MARK2, PCDHA10, SYT12, OSGIN1, NPY6RP, PSG3, PPARA, TTC38, PKD2L2, ST8SIA2, ANGPTL7, NKX2-5, MED25, BOK, RPS28, GRIA4, DLX6, SLC6A20,
KCNAB1, FBXL18, HMHB1, CSNK1D, ALX4, TRIM31, TBKBP1, GM2A, KPLCE, VIPR2, CHRNA10, CCDC57, CBLB, KCNG1, DRD2, HS3ST3B1, SOX5, TAF6L, LOC100506571, DIO3, DCLK2, SLC25A6, INPP5K, DELEC1, ZFPL1,
ADAMTS13, BPNT1, FRMD8, TMEM156, IL17A, F2RL3, GTPBP10, ZFTRAF1, MASP2, HOXD9, KLHL1, CNTN5, AGRP, CES2, NPAS3, AIPL1, MAP2K7, UBXN1, ICOSLG, LINC02249, KRT19P2, ELK4, TSKU, GPR35, GPR31,
PDX1, ZNF154, SRC, HCN4, KCNJ14, TMUB2, GEMIN7, CLCN7, GDF11, KCNK7, TBX4, UBTD1, SP2, SOCS1, CSF1, ADRA1A, OR7E156P, MVD, OTUB1, SPAG11A, BCO1, HGC6.3, LOC100134713, ACHE, LMAN1L,
GPR27, CCDC40, JPT2, TRGV5, MASP1, ELL, FOXP3, TREH, CRYBB3, OR7A17, GPR132, PRDM11, LRFN4, HES2, P2RX7, WRNIP1, RBP3, GDNF, PRO2964, LRRC3, URB1, LPCAT3, PLCB2, RFXANK, THPO,
TNFRSF4, PKLR, RAB9BP1, HNF4A, SLC13A2, LIMK1, C22orf31, TTC21B, BTRC, CHRNG, PRKCI, OR3A3, CACNA1C, SQSTM1, BCL7A, FOXK2, FTL, LOC100508797, POFUT2, CLDN11, HIGD2A, GCK, SNX6, PAX3, RPS5,
NLGN3, AANAT, RMC1, SLC35C1, DNM2, GNAT1, SH2D3A, FGF18, NEU2, MAGEB3, FAM76A, CPTP, SSTR3, FBXW4P1, SIRT7, ESRRA, SLC22A14, PITPNA, ADGRV1, ID2B, PTDSS2, DKFZP434A062, NKIRAS2, DOK3, SARDH,
GCNT4, CEACAM4, TAS2R14, ZHX3, RAB35, MUSK, MDFI, GRID2, LRIT1, NIPAL3, ETV3, SLC6A7, TBL1Y, SLC28A2, KLF17P1, DNAJA2, VPS33A, ANGPT4, TEX28, RELA, PLAAT2, MATN1, PSG11, MAFG, THAP3,
CMA1, KHK, LBX1, PMFBP1, CHRNA4, VWA7, SMOX, NEU3, TNR, CDX4, NCOR2, CHST5, SMG6, OTUB2, SBF1, GRTP1, MOGAT2, OR12D2, TBX21, FGF23, C14ORF56, TCF20, GRAP, GOLGA8G, BAIAP2,
CABP2, ADAMTS12, MUC8, LOC100131532, SCNN1G, GUCA1B, PRG3, SH3BP2, DOC2B, ARFRP1, HLA-DOA, H4C7, CACNA1G, MAFK, CDX1, NFKBIB, DLG1, OR2H1, CARD14, DTX2, DCAF13, MAP3K11, KLHL35, NR2E3, OPRD1,
PLEKHM1, PHLDA3, RPS14, SNCG, GJA9, GIPR, TNK2, GTPBP1, TJAP1, TSSK2, TBC1D29P, EPX, H4C13, FOXB1, VAX2, GAPDH, SCAND2P, FUT2, JPH2, TBX5, PPARD, IGLV6-57, ATXN7L1, PRICKLE3, TTC22,
IFNA2, IRGC, NECTIN1, PCDHA2, RRP1, FUT6, DRICH1, PCSK7, CNPY4, PLCH2, TAS2R10, TUBA1B, MUC3A, GUCY2F, FGF21, GRN, CSNK1E, SEC14L3, ACVRL1, TONSL, KIAA1654, NR2F6, HNF1A, SLC9A5, FZR1

Down-regulated or lower (300):
ACTB, ADAM18, ADAM20, ADAM29, ADAM3A, ADAM5, ADAMTS20, ADAMTSL2, AGGF1, AKIRIN2-AS1, ALDOA, AMFR, ANKRD36BP2, ANKRD7, AP4S1, APBA1, ARHGAP28, ARL15, ARMCX4, ASB4, ATP4A, ATP5F1C, ATXN3L, BEGAIN, BLZF1,
BMP10, BRDT, C1GALT1C1, C2CD2L, CABP1, CACNG5, CAMK4, CATSPERG, CBL, CCDC121, CCDC144A, CCDC7, CCDC87, CDKL2, CDY1, CEP192, CERNA1, CETP, CFAP46, CHRD, CHRNB4, CLCNKB, CMKLR2, CNKSR2, COL4A3,
COL4A4, CPA1, CPEB3, CREBZF, CRISP1, CSPP1, CTRC, CTRL, CYSLTR1, DALRD3, DDX28, DGCR5, DHPS, DMC1, DNAJC16, DNAJC28, DUSP4, EDA, EFCAB11, EFCC1, EIF3E, ENOX2, EXOC6B, FAM106A, FAM114A2,
FAM135A, FAM13C, FAM186A, FAM224A, FBXO22, FBXO4, GABRA3, GABRQ, GAD2, GARNL3, GFM1, GP2, GP5, GP6, GPATCH2L, GPC5, GPR107, GPR135, GPR85, GPRIN2, GRIK3, GRIP2, GRM1, H2AP, HAT1,
HAUS5, HCFC1, HCG4B, HCG9, HERC3, HMGB1, HNRNPA2B1, HNRNPA3P1, HNRNPU, HSP90AA1, HSPA1L, HTATSF1, IAPP, IFNA21, IFNA5, IFNA8, IL12B, IMPG1, INS, JAK2, KCNA2, KCNJ1, KCNV2, KDM4D, KHDRBS2,
KIAA0087, KIAA0509, KIF17, KLHL3, KRT85, KRTAP1-3, KRTAP4-7, KRTAP9-9, LDHAL6B, LINC00474, LINC00837, LINS1, LOC100131298, LOC100287590, LOC100505960, LOC100507164, LOC1720, LOC729799, MAGEC3, MARCHF7, MBOAT7, MC2R, MCF2L2, MGC13053, MIA2,
MINAR1, MORC1, MPL, MS4A5, MSH4, MSH6, MST1L, MTFR1, MTMR7, MTOR, MYO3A, NAAA, NCR1, NFX1, NMBR, NME8, NPHP1, NR5A2, NUP54, ONECUT1, OPRM1, OR10H2, OR1A1, OR1D2, OR1E1,
OR1F2P, OR1G1, OR2J2, OR5I1, PACC1, PAPOLB, PBOV1, PDE12, PEX5L, PFDN5, PGRMC1, PHKA2, PIK3C2G, PJA1, PLSCR2, PMCHL1, PMS2P4, PNLIPRP1, PNLIPRP2, PPIA, PPIAL4A, PPP1R3A, PRKAA2, PRKN, PRPS1L1,
PRSS1, PTPRN, PTPRT, PURG, PYGO1, RAD17, RALGAPB, RARS2, RBM34, REG1CP, RFC1, RFPL1S, RIMS2, RNGTT, RPA4, RPL12, RPL24, RPL3, RPL4, RPL5, RPL7, RPL8, RPS3A, RPS6, RPS7,
RYR2, SCAMP5, SCTR, SCUBE3, SEC14L5, SEMA4A, SFMBT1, SIM1, SIPA1L3, SIRPB1, SIRT4, SLC12A3, SLC12A5, SLC16A10, SLC25A31, SLC5A7, SLCO5A1, SMPD1, SNAPC5, SND1-IT1, SNX16, SOX30, SPATA6L, SPINT3, SPO11,
STAMBPL1, STXBP5L, SYCE1L, SYCP1, TAS2R13, TAS2R3, TAS2R4, TAS2R8, TCP10L3, TEX12, TEX41, THAP9, TIGD6, TLL1, TLL2, TMC7, TNK1, TNNI3K, TNP2, TPT1, TRIM3, TRIM48, TRPC3, TRPC5, TSBP1,
TSPY1, TTLL5, TTTY2, TUBGCP5, UBE4A, ULK4, USP22, USP49, VENTXP1, VPS50, WASHC5, WDR62, XRCC6, ZFR2, ZKSCAN4, ZNF132, ZNF180, ZNF214, ZNF225, ZNF324B, ZNF407, ZNF41, ZNF674, ZNF749, ZSWIM1
